Organism: Homo sapiens
Source: Harmonizome dataset Tahoe Therapeutics Tahoe 100M Perturbation Atlas
Set type: drug perturbation
Association: gene-drug perturbation associations by differential expression of gene following drug perturbation
Measurement: gene expression by RNA-seq

Increased expression (100):
IGFBP3, FRMD4A, VIM, HSP90B1, GPC6, KCNMA1, EXT1, B2M, RND3, ZSWIM6, RABGEF1, GOLGB1, TPM3, RIGI, ASPH, AHNAK, PLOD2, NFATC2, ARIH1, CREB5, SP100, VCL, KYNU, EGFR, RAI14,
AKAP9, SEMA4A, PDIA3, ZC3HAV1, FAM107B, SFTPA2, ZBTB20, DCBLD2, RNF213, IMMP2L, HDAC9, CRY1, HERC4, PPP1R15A, EHBP1, ABL2, DST, SEC31A, ZCCHC7, NAV2, MX1, IFI44L, FOSB, ATF3, IFIT2,
HSP90AB1, IFIT3, SPDYA, INTS6, TPM4, PDLIM5, MYADM, ESYT2, CALR, PALLD, PARP14, KPNB1, CANX, PDIA6, CUX1, UBAP2, MSR1, ALCAM, TSHZ2, MYO1E, CSNK1A1, P4HB, HIVEP2, SAMD9, BLZF1,
MLF1, RFX3, LPP, PDE4D, LRRFIP1, KIRREL3, CTBP2, GPC5, IFIH1, HM13, TANC2, OSMR, GAPDH, GPR176, ENO1, IFI16, SPTY2D1, TXNRD1, ATF6, APOL1, PLIN2, IFITM3, ADIPOR2, PDIA4, LHFPL2

Decreased expression (100):
CSF1, CCL2, NAMPT, PTBP3, GLS2, NRIP1, ICAM1, UGCG, G0S2, NRP2, SERPINE1, ZFP36L1, DDIT4, DENND2B, OSBPL3, ANKRD33B, RTN4, MARCHF6, TOP2A, KMT2E, SPARC, ABCA1, MAP3K2, HNRNPA2B1, MYH9,
AKR1B1, RHEB, LRRFIP2, ANKRD10, UBE2G1, MDM2, PTPRJ, PALS2, RIPK2, USP3, SP3, CREB3L2, EML4, WAC, APP, CXCL3, XPO1, ELF3, AGFG1, VCAM1, NFKBIA, RNF145, POTEF, GPRC5A, WDR43,
NUCKS1, PTPN12, LUC7L3, LITAF, TGFBI, DYRK1A, GNA13, CADM1, SLMAP, NPEPPS, CD70, GPAT3, STOM, LUC7L2, HNRNPH1, ACSL4, FLNA, B4GALT5, PKM, EPS8, CELF1, PTMA, HPCAL1, PLPP3, QKI,
TM9SF2, ANLN, EPB41L2, TFG, PPP1CB, NAP1L1, EEF2, PPP3R1, PRRC1, GNA12, HYCC2, G3BP1, INSIG1, FOSL2, ALDH1A1, CPEB2, NDRG1, OLA1, RHEX, AZIN1, PNISR, LYN, TNFAIP2, SRPK2, DHX9

Gene list: MK-8353_A498
MK-8353 perturbation in A498 cell line (Tahoe Therapeutics)
